Set: Apalutamide_SNU-1
Species: Homo sapiens
Database: Harmonizome dataset Tahoe Therapeutics Tahoe 100M Perturbation Atlas
Description: Apalutamide perturbation in SNU-1 cell line (Tahoe Therapeutics)
Set type: drug perturbation
Association: gene-drug perturbation associations by differential expression of gene following drug perturbation
Measurement: gene expression by RNA-seq

Increased expression (100):
- TXNRD1 (thioredoxin reductase 1)
- ERO1A (endoplasmic reticulum oxidoreductase 1 alpha)
- ADAM10 (ADAM metallopeptidase domain 10)
- EZR (ezrin)
- PRELID2 (PRELI domain containing 2)
- CITED2 (Cbp/p300 interacting transactivator with ED-rich tail 2)
- ZNF292 (zinc finger protein 292)
- FLNB (filamin B)
- IMMP2L (inner mitochondrial membrane peptidase subunit 2)
- ITGB1 (integrin subunit beta 1)
- ZBTB20 (zinc finger and BTB domain containing 20)
- POTEF (POTE ankyrin domain family member F)
- SMYD3 (SET and MYND domain containing 3)
- PDE4D (phosphodiesterase 4D)
- CCNL1 (cyclin L1)
- EEF1A1 (eukaryotic translation elongation factor 1 alpha 1)
- SOX6 (SRY-box transcription factor 6)
- RTN4 (reticulon 4)
- EML4 (EMAP like 4)
- RBPJ (recombination signal binding protein for immunoglobulin kappa J region)
- PCBP2 (poly(rC) binding protein 2)
- HIVEP2 (HIVEP zinc finger 2)
- GBE1 (1,4-alpha-glucan branching enzyme 1)
- PTK2 (protein tyrosine kinase 2)
- PTBP2 (polypyrimidine tract binding protein 2)
- PDGFC (platelet derived growth factor C)
- ECT2 (epithelial cell transforming 2)
- PHIP (PHIP subunit of CUL4-Ring ligase complex)
- SBF2 (SET binding factor 2)
- PHLDA1 (pleckstrin homology like domain family A member 1)
- MON2 (MON2 regulator of endosome-to-Golgi trafficking)
- TBK1 (TANK binding kinase 1)
- TMEM65 (transmembrane protein 65)
- PICALM (phosphatidylinositol binding clathrin assembly protein)
- NUP58 (nucleoporin 58)
- XPO1 (exportin 1)
- NBAS (NBAS subunit of NRZ tethering complex)
- TBL1XR1 (TBL1X/Y related 1)
- SFPQ (splicing factor proline and glutamine rich)
- AKAP9 (A-kinase anchoring protein 9)
- ADAM9 (ADAM metallopeptidase domain 9)
- HDAC9 (histone deacetylase 9)
- PPP3CA (protein phosphatase 3 catalytic subunit alpha)
- SRPK2 (SRSF protein kinase 2)
- BRD2 (bromodomain containing 2)
- UBA6 (ubiquitin like modifier activating enzyme 6)
- SHC1 (SHC adaptor protein 1)
- INSIG2 (insulin induced gene 2)
- EEF2 (eukaryotic translation elongation factor 2)
- TENT4A (terminal nucleotidyltransferase 4A)
- FNDC3B (fibronectin type III domain containing 3B)
- YAP1 (Yes1 associated transcriptional regulator)
- EIF4G2 (eukaryotic translation initiation factor 4 gamma 2)
- CNOT6L (CCR4-NOT transcription complex subunit 6 like)
- BCKDHB (branched chain keto acid dehydrogenase E1 subunit beta)
- JMJD1C (jumonji domain containing 1C)
- ARID2 (AT-rich interaction domain 2)
- TBC1D22A (TBC1 domain family member 22A)
- RBM39 (RNA binding motif protein 39)
- CAMTA1 (calmodulin binding transcription activator 1)
- ACTR3 (actin related protein 3)
- KDM6A (lysine demethylase 6A)
- PPP2R2A (protein phosphatase 2 regulatory subunit Balpha)
- HELZ (helicase with zinc finger)
- TRA2A (transformer 2 alpha homolog)
- ATXN1 (ataxin 1)
- EIF4B (eukaryotic translation initiation factor 4B)
- TFG (trafficking from ER to golgi regulator)
- DIAPH2 (diaphanous related formin 2)
- LRBA (LPS responsive beige-like anchor protein)
- TBC1D5 (TBC1 domain family member 5)
- EIF2AK2 (eukaryotic translation initiation factor 2 alpha kinase 2)
- SPTAN1 (spectrin alpha, non-erythrocytic 1)
- SPRED2 (sprouty related EVH1 domain containing 2)
- USP47 (ubiquitin specific peptidase 47)
- PCM1 (pericentriolar material 1)
- ZNF608 (zinc finger protein 608)
- EFNA5 (ephrin A5)
- CDK19 (cyclin dependent kinase 19)
- PCCA (propionyl-CoA carboxylase subunit alpha)
- RNF145 (ring finger protein 145)
- MBNL1 (muscleblind like splicing regulator 1)
- FAT1 (FAT atypical cadherin 1)
- METTL15 (methyltransferase 15, mitochondrial 12S rRNA N4-cytidine)
- SREK1 (splicing regulatory glutamic acid and lysine rich protein 1)
- KMT2C (lysine methyltransferase 2C)
- LUC7L2 (LUC7 like 2, pre-mRNA splicing factor)
- TRA2B (transformer 2 beta homolog)
- CTNNB1 (catenin beta 1)
- PLPP3 (phospholipid phosphatase 3)
- RPRD1B (regulation of nuclear pre-mRNA domain containing 1B)
- KMT2E (lysine methyltransferase 2E (inactive))
- PRRC2C (proline rich coiled-coil 2C)
- ROCK1 (Rho associated coiled-coil containing protein kinase 1)
- DHX15 (DEAH-box helicase 15)
- ZMYM2 (zinc finger MYM-type containing 2)
- PTPN12 (protein tyrosine phosphatase non-receptor type 12)
- MBNL2 (muscleblind like splicing regulator 2)
- ECPAS (Ecm29 proteasome adaptor and scaffold)
- FAR1 (fatty acyl-CoA reductase 1)

Decreased expression (100):
- PTMA (prothymosin alpha)
- RPS6 (ribosomal protein S6)
- RPS8 (ribosomal protein S8)
- TPT1 (tumor protein, translationally-controlled 1)
- GAPDH (glyceraldehyde-3-phosphate dehydrogenase)
- TMSB4X (thymosin beta 4 X-linked)
- RPL35A (ribosomal protein L35a)
- RPL12 (ribosomal protein L12)
- HSPA5 (heat shock protein family A (Hsp70) member 5)
- RPS3 (ribosomal protein S3)
- RPL37A (ribosomal protein L37a)
- CPED1 (cadherin like and PC-esterase domain containing 1)
- RPLP2 (ribosomal protein lateral stalk subunit P2)
- RPL34 (ribosomal protein L34)
- RPL26 (ribosomal protein L26)
- B3GALT1 (beta-1,3-galactosyltransferase 1)
- RPL31 (ribosomal protein L31)
- RPS19 (ribosomal protein S19)
- RPL7A (ribosomal protein L7a)
- SCD (stearoyl-CoA desaturase)
- RPL36 (ribosomal protein L36)
- ACTG1 (actin gamma 1)
- RPS23 (ribosomal protein S23)
- RPL23 (ribosomal protein L23)
- RPL19 (ribosomal protein L19)
- AHNAK (AHNAK nucleoprotein)
- FOXP1 (forkhead box P1)
- BMP10 (bone morphogenetic protein 10)
- RPS29 (ribosomal protein S29)
- RPL32 (ribosomal protein L32)
- RBMS3 (RNA binding motif single stranded interacting protein 3)
- RPL13A (ribosomal protein L13a)
- RPLP1 (ribosomal protein lateral stalk subunit P1)
- RPS12 (ribosomal protein S12)
- RPS27A (ribosomal protein S27a)
- NAP1L1 (nucleosome assembly protein 1 like 1)
- RPS13 (ribosomal protein S13)
- RPL9 (ribosomal protein L9)
- RPL18 (ribosomal protein L18)
- RPS25 (ribosomal protein S25)
- S100A6 (S100 calcium binding protein A6)
- RPL37 (ribosomal protein L37)
- RPL30 (ribosomal protein L30)
- LOC112694756 (uncharaterized LOC112694756)
- RPS27 (ribosomal protein S27)
- PDE4B (phosphodiesterase 4B)
- RACK1 (receptor for activated C kinase 1)
- MYL12B (myosin light chain 12B)
- RPL17-C18orf32 (RPL17-C18orf32 readthrough)
- CALM2 (calmodulin 2)
- RPS14 (ribosomal protein S14)
- BMP2K (BMP2 inducible kinase)
- SLC1A3 (solute carrier family 1 member 3)
- RPS21 (ribosomal protein S21)
- RPL8 (ribosomal protein L8)
- RPS16 (ribosomal protein S16)
- RPL35 (ribosomal protein L35)
- RPL11 (ribosomal protein L11)
- NPM1 (nucleophosmin 1)
- RPS24 (ribosomal protein S24)
- VCL (vinculin)
- RPL36A (ribosomal protein L36a)
- EIF1 (eukaryotic translation initiation factor 1)
- INPP4B (inositol polyphosphate-4-phosphatase type II B)
- DLG1 (discs large MAGUK scaffold protein 1)
- TBCA (tubulin folding cofactor A)
- RSL1D1 (ribosomal L1 domain containing 1)
- GNB1 (G protein subunit beta 1)
- HSPH1 (heat shock protein family H (Hsp110) member 1)
- WSB1 (WD repeat and SOCS box containing 1)
- RPS10 (ribosomal protein S10)
- RPL7 (ribosomal protein L7)
- S100A9 (S100 calcium binding protein A9)
- TNFRSF11B (TNF receptor superfamily member 11b)
- B2M (beta-2-microglobulin)
- RPL27 (ribosomal protein L27)
- RPL38 (ribosomal protein L38)
- RPS17 (ribosomal protein S17)
- RPS2 (ribosomal protein S2)
- GNAS (GNAS complex locus)
- LOC102724023 (glutamine amidotransferase class 1 domain containing 3B)
- MYOF (myoferlin)
- RPL10A (ribosomal protein L10a)
- KPNB1 (karyopherin subunit beta 1)
- RPLP0 (ribosomal protein lateral stalk subunit P0)
- HSPB1 (heat shock protein family B (small) member 1)
- MYO5C (myosin VC)
- MTHFD1L (methylenetetrahydrofolate dehydrogenase (NADP+ dependent) 1 like)
- EBNA1BP2 (EBNA1 binding protein 2)
- EIF2S2 (eukaryotic translation initiation factor 2 subunit beta)
- RPL4 (ribosomal protein L4)
- SLC38A2 (solute carrier family 38 member 2)
- SERF2 (small EDRK-rich factor 2)
- RFC3 (replication factor C subunit 3)
- SLC5A3 (solute carrier family 5 member 3)
- SLC25A6 (solute carrier family 25 member 6)
- RPL27A (ribosomal protein L27a)
- CUX1 (cut like homeobox 1)
- TAF1D (TATA-box binding protein associated factor, RNA polymerase I subunit D)
- NPAS2 (neuronal PAS domain protein 2)
